CPC011 VCAP 6H-telmisartan-10.0
Homo sapiens, Enrichr library LINCS L1000 Chem Pert

Set type: genes differentially expressed after treatment with a drug or compound
Resource: https://clue.io/

Up-regulated or higher (23):
- ACAA1 (acetyl-CoA acyltransferase 1)
- AP1S1 (adaptor related protein complex 1 subunit sigma 1)
- APMAP (adipocyte plasma membrane associated protein)
- ATP2B1 (ATPase plasma membrane Ca2+ transporting 1)
- CARHSP1 (calcium regulated heat stable protein 1)
- CCDC85C (coiled-coil domain containing 85C)
- CDC14B (cell division cycle 14B)
- COBLL1 (cordon-bleu WH2 repeat protein like 1)
- DPP6 (dipeptidyl peptidase like 6)
- ENPP1 (ectonucleotide pyrophosphatase/phosphodiesterase 1)
- EXTL3 (exostosin like glycosyltransferase 3)
- GABRE (gamma-aminobutyric acid type A receptor subunit epsilon)
- HEMK1 (HemK methyltransferase 1, mitochondrial release factors N(5)-glutamine)
- HLA-DRA (major histocompatibility complex, class II, DR alpha)
- KCNJ12 (potassium inwardly rectifying channel subfamily J member 12)
- MRPL19 (mitochondrial ribosomal protein L19)
- NPRL3 (NPR3 like, GATOR1 complex subunit)
- PPIA (peptidylprolyl isomerase A)
- PSMG1 (proteasome assembly chaperone 1)
- STK38 (serine/threonine kinase 38)
- TACC2 (transforming acidic coiled-coil containing protein 2)
- TBC1D1 (TBC1 domain family member 1)
- TNIP1 (TNFAIP3 interacting protein 1)

Down-regulated or lower (22):
- ABCC3 (ATP binding cassette subfamily C member 3)
- ABHD2 (abhydrolase domain containing 2, acylglycerol lipase)
- ACO2 (aconitase 2)
- ADGRE3 (adhesion G protein-coupled receptor E3)
- BCKDK (branched chain keto acid dehydrogenase kinase)
- BCL6 (BCL6 transcription repressor)
- BOP1 (BOP1 ribosomal biogenesis factor)
- C2CD2 (C2 calcium dependent domain containing 2)
- CAPNS1 (calpain small subunit 1)
- CCKBR (cholecystokinin B receptor)
- CCNH (cyclin H)
- CDC45 (cell division cycle 45)
- DSG2 (desmoglein 2)
- FUBP1 (far upstream element binding protein 1)
- IFNA2 (interferon alpha 2)
- KLHL27 (kelch like family member 27)
- NOTCH1 (notch receptor 1)
- NRG1 (neuregulin 1)
- OR10J1 (olfactory receptor family 10 subfamily J member 1)
- OXCT1 (3-oxoacid CoA-transferase 1)
- PAGR1 (PAXIP1 associated glutamate rich protein 1)
- ZMIZ1 (zinc finger MIZ-type containing 1)
